Set: CPC010 MCF7 6H-BRD-K65955264-10.0
Species: Homo sapiens
Database: Enrichr library LINCS L1000 Chem Pert
Set type: genes differentially expressed after treatment with a drug or compound
Resource: https://clue.io/

Up-regulated or higher (62):
CDHR1, ITGB3, CDKN2A, FBXL12, CYP2J2, HUNK, CACNG4, DPF2, ERLIN1, PPFIBP2, GOLGA2, ASRGL1, EPAS1, COPZ2, LHCGR, ANP32A, CMPK1, ITGB2, PGAM1, PPIA, CA5BP1, SNCA, ATG3, ASAP2, ADH5,
CUL9, CLTB, COL4A3, CAB39, SLC27A3, DOCK5, DKFZP434A062, GAPDH, CDH3, CCL25, SMNDC1, TALDO1, IL17RC, EFCAB11, CAPN10, CACNG5, AP1S1, KAZALD1, ADAM10, SHTN1, VWA7, EHD1, APEH, COPS8, ACO2,
FNDC4, ADSL, TBC1D1, DDR2, CD40, TANC2, CPNE3, IMPDH1, DRD2, ATAD2, TRIM13, TCF20

Down-regulated or lower (28):
ABCF3, ABHD2, ADAMTS7, ADRA1A, AP1M2, ARHGAP33, BHMT2, C6orf62, CACNA1I, CALU, CASP10, CCL19, CCNH, DSP, EED, ELK4, ESRRA, HOXB8, IARS2, ITFG2, LOC440434, MAPK13, MPP3, SESN1, STK39,
YRDC, ZWILCH, ZXDC
